CPC005 A375 6H-vegf receptor 3 kinase inhibitor, maz51-10.0
Homo sapiens, Enrichr library LINCS L1000 Chem Pert

Set type: genes differentially expressed after treatment with a drug or compound
Resource: https://clue.io/

Up-regulated or higher (26):
ADCY2, ADD3, ADRB1, AMDHD2, ATP2A3, AURKA, BCAT2, BTD, CBLB, CLK4, FAM149B1, FZD1, GABRR2, GFPT1, HAVCR1, HNRNPL, IFNGR1, IRS4, ITGBL1, LSM14A, MELK, MTCL1, NR0B1, NRF1, TAF6,
TANK

Down-regulated or lower (51):
ABCB6, ADAM28, ADAMTS9, ADCYAP1, ADRB2, ANO10, AOX1, APEH, ASS1, ATF7IP, C2CD5, CDC14A, CDK10, CDKN2A, CEP68, CEP72, CFH, CIB2, CLU, CTBP2, CXCR5, DNAJC6, DPM2, ENSA, GP2,
GSDME, HFE, HSPA14, IGHA1, IL15, IL27RA, ISYNA1, MAPKAP1, MIA2, NEU2, NPEPL1, NRXN2, PKLR, PLEKHH3, PPFIBP2, PPIA, PTGDR, PTMA, REEP4, RPA1, RREB1, SIGLEC8, SPICE1, UTP25, ZSCAN5A,
ZSWIM1
